Gene list: SA-1456456
Species: Homo sapiens
Database: Enrichr library LINCS L1000 Chem Pert Consensus Sigs
Set type: genes differentially expressed after treatment with a drug or compound
Resource: https://maayanlab.cloud/sigcom-lincs/#/Download

Up-regulated or higher (250):
ABCC5, ABHD6, ABLIM1, ACOX2, ADAM9, ADGRE1, ADH1C, AHNAK2, AK4, AKAP12, AKR1C3, ALDH1A1, AMIGO2, ANK2, AP2M1, ARHGAP29, ASB13, ATP1A1, AXL, AZU1, BAG3, BANF1, BASP1, BBOX1, BSG,
BST2, C3AR1, C4BPA, C7, CA2, CAPNS1, CBX1, CCP110, CCR7, CD163, CD27, CD36, CD4, CDC42, CDCA4, CDH2, CENPU, CFI, CLC, CLU, CNR1, COL4A5, COL5A1, COL9A3, COX7B,
CPA3, CPS1, CX3CR1, CXADR, CXCL12, DAAM2, DACT1, DCLK1, DEFA4, DENND2D, DNAJA3, DNAJC12, DNAJC22, DPYSL3, EAPP, EEF1A2, EFHD1, EIF5A, ELANE, ELF1, ELK3, EMX2, EPB41L3, EPHX1, ERLIN1,
ESR1, FAM114A1, FAM13A, FAS, FASTKD3, FBN2, FBXO11, FCN1, FGG, FOLR1, FXYD5, FYB1, GASK1B, GATM, GNG11, GPER1, GPI, GPM6A, GPRC5B, GSR, GSTA1, GULP1, HAT1, HERC5, HNRNPAB,
HOXB6, HOXB7, ICOS, IFI44L, IFIT1, IGF2BP3, IGFBP2, IL6ST, IL7R, ISLR, ITPKB, KCTD12, KHDRBS3, KIF23, KMO, KRT19, KRT7, KRT8, LAMA3, LAPTM4B, LCK, LEPROTL1, LGALS3BP, LHFPL2, LIMCH1,
LMNB1, LOXL2, LTF, LUC7L3, MAL, MAN1C1, MAOB, MARCKS, MBP, MFAP1, MFAP4, MKNK1, MNDA, MPO, MSLN, MTUS1, MX1, MYOF, NANOG, NAV3, NELL2, NR2F1, NR3C1, OGN, OSBPL1A,
OSR2, P2RY13, PADI2, PBX1, PCNA, PDGFC, PEG10, PELO, PFKFB3, PIR, PLAAT3, PLAGL1, PLEKHF2, PLK1, PLPP2, PLXNC1, PMP22, PNN, POLR2I, PSAP, PSMA6, PUF60, PVALB, PXDN, RAB31,
RASSF2, RBP1, RESF1, RHOBTB1, RIN2, RNASE1, RNASE2, RPP38, RTP4, S100A8, S100A9, S100P, SAMSN1, SCGB2A1, SDC1, SDC4, SEC23A, SELENBP1, SELENOP, SELENOT, SERF2, SERPINA1, SFRP1, SHB, SHTN1,
SLC38A1, SLPI, SNX11, SNX5, SORL1, SPON1, SPTSSA, SRD5A1, SRRM1, STAB1, STK10, STK3, SULT1A1, SUPT16H, TACSTD2, TASOR2, TBC1D2B, TBCB, TFRC, TGFBR2, THBS1, TIAM1, TLR2, TLR4, TLR7,
TM2D3, TMEM14A, TMEM176A, TMEM176B, TMPO, TNFRSF1A, TNIK, TOB1, TRIM27, TSPAN5, TUBB, TYMS, UGT2B15, UGT2B17, UGT2B28, VCAN, WFDC2, WNT5A, WT1, WWTR1, ZBTB18, ZFP36L1, ZFPM2, ZHX2, ZNF586

Down-regulated or lower (240):
ABAT, ABCA2, ABHD2, ACAA2, ACAD8, ACAT2, ACOX1, ACP5, ADGRL2, ANGPT1, APOD, AREG, ARG2, ARMCX1, ARMCX2, ARMCX3, ATF7IP, ATP2A2, ATP6V1D, ATP6V1G1, ATP8B1, AVPI1, BANK1, BCAM, BCL11A,
BGN, BPIFA1, C2CD2, CASP10, CCDC86, CCL18, CCN1, CCN2, CCND2, CCT2, CD1A, CD1C, CD46, CD9, CDC14B, CDKN2C, CEACAM5, CEMIP, CHEK1, CHI3L1, CHRDL1, CLCA4, CLIC3, CNPPD1, COCH,
CRCT1, CREB1, CSTB, CTSK, CXCL8, CYP11B2, CYP1A1, CYP26B1, DEF8, DEFB4A, DENND4C, DLD, DNAJB9, DSG3, DUS1L, EDEM1, EHF, EIF4G1, ENC1, EPHA4, EXOC7, FABP4, FABP5, FERMT1, FEZ1,
FHL1, FKBP1B, FMOD, FOXC1, FSTL1, FZD5, G0S2, GAPDH, GDF15, GLO1, GMCL1, GNAI1, GNAS, GOLM1, GPSM2, GPX3, GPX7, GRHL2, GRWD1, GSDMB, GSTT1, HEXB, HLA-DQA1, HMGCS1, HMOX1,
HOPX, HOXB13, HSD17B12, IFITM1, INHBA, IRF8, ITGA10, ITGB7, JMJD6, KLF4, KLF5, KLHL21, KLK2, KLK3, KRT1, KRT14, KRT16, KRT17, KRT20, KRT5, KRT6A, LGR5, LY6D, LY75, LYPD3,
MAGEH1, MAOA, MEF2C, METTL9, MMP12, MMP3, MNAT1, MSMB, MXRA7, MYBPC1, MYO1D, NBPF10, NCAPD3, NEU1, NFAT5, NFATC3, NNT, NOTCH3, NPR3, NR4A1, NR4A2, NT5C2, NT5E, NUDT11, PARM1,
PCP4, PCSK1N, PDE4B, PER1, PGGHG, PIP5K1B, PKP1, PLA2G2A, PLIN2, PLXNB1, PNKP, POSTN, PRKAR2B, PRKCB, PROM1, PRPF4, PTPRE, PTPRN2, RAB38, RBM34, RBM47, REXO2, RGCC, RHBDF1, RIC8A,
RLN1, RND3, RPS4Y1, RRAS2, S100A2, SATB2, SC5D, SEC14L1, SERPINB3, SERPINB4, SESN1, SFN, SGCB, SIK1, SIM2, SIRT3, SIX1, SLC1A4, SLC39A6, SLC44A4, SLC6A14, SMAGP, SOD2, SPRR1A, SPRR1B,
STEAP1, STX1A, STX3, SULT2B1, SV2C, TAGLN, TAOK3, TAP1, TBC1D16, TCTA, TESK2, TIMM9, TIMP3, TJP2, TM7SF2, TMPRSS2, TMSB15A, TNNC2, TP53I11, TP63, TPM4, TRIM29, TRPM4, TRPV2, TSPAN13,
TTN, TUBB6, UGCG, VAV3, VEGFA, VPS26A, WBP2, WDR45, WIF1, XYLT1, YPEL1, ZBED1, ZNF22, ZNF331, ZNF652
